Organism: Homo sapiens
Source: Enrichr library HDSigDB Human 2021
Set type: gene signatures collected for Huntington's disease research
Resource: https://www.hdinhd.org/

Genes (29):
ABHD5, ADGRL3, BBLN, BPNT2, CCDC117, COA5, CPSF4L, CYB5R3, DCAF7, DPP3, FAM234A, FAM76A, FMOD, FXN, IGFBP5, LAPTM5, LRP11, LYPD6, MKKS, MREG, PFKL, RAB31, RARB, SLC25A15, SNX4,
TNC, TPP2, ULK2, XBP1

Gene set: Down-regulated Genes In Cerebellum Of Dox Treated FRDAkd Vs WT Mice At 16 Wk GSE98790
Study: GSE98790
